Organism: Homo sapiens
Source: Enrichr library LINCS L1000 Chem Pert
Set type: genes differentially expressed after treatment with a drug or compound
Resource: https://clue.io/

Up-regulated or higher (127):
SERPINB1, GAA, H2AC25, EGR1, RAP1GAP, TSC2, SMAD3, ZBTB20, LAMP2, FOXO3, SCAMP1, GOLGA8B, ST6GALNAC2, TPP1, PDGFD, MTA1, RPL22, EIF4A2, CRTAP, TXNIP, ACKR3, POLR1D, FXR1, GOLGA8A, RGL2,
RB1CC1, DUSP1, HNMT, ATP9A, CCNG2, INPP4B, TRAF5, RALGDS, MMP7, MMUT, CRISP3, DHRS3, NSA2, FCGR1BP, GATA3, ZNF277, KIZ, CCNG1, ESR1, SULT1C2, EFNA1, TSC22D3, CCN2, ATP5MC2, TM4SF1,
ABCC5, CTDSP2, PSMB8, MXI1, PDLIM1, HLA-E, HIGD2A, HBP1, SH3BGRL, RARRES1, ORAI3, WDR45, PTEN, ERBB3, ERBB2, KLHL24, SAT1, SOX4, GABRP, GRN, SPOCK1, EIF3L, IGF1R, PAN2, IMPDH2,
RPL15, MYC, PIK3IP1, RPS4Y1, HOOK2, EIF3F, IFITM1, LETMD1, RPS14P3, SNHG32, TNS3, CXCL10, VPS51, TNFSF10, BTN3A2, BTG1, YPEL5, FXYD2, SYF2, CUTA, ALDH1A1, GLUL, MARCKSL1, DNAJC12, SPATA20,
MTUS1, CD24, H2AC6, IGBP1, ANXA4, RPS11, H2BC5, GPNMB, PNRC1, CDK5RAP3, SPSB3, EIF3H, FOXO4, FOXN3, ABCC3, RIN2, AMIGO2, ANK3, NOP53, FBN2, EIF3E, APOD, CAMLG, EIF4B, NEAT1,
VAT1, H2BC8

Down-regulated or lower (92):
- ACAT2 (acetyl-CoA acetyltransferase 2)
- ACOT7 (acyl-CoA thioesterase 7)
- AGT (angiotensinogen)
- AK1 (adenylate kinase 1)
- ATAD2 (ATPase family AAA domain containing 2)
- BIRC5 (baculoviral IAP repeat containing 5)
- BRCA1 (BRCA1 DNA repair associated)
- BTG3 (BTG anti-proliferation factor 3)
- C11orf24 (chromosome 11 open reading frame 24)
- CALM1 (calmodulin 1)
- CCNA2 (cyclin A2)
- CCNE2 (cyclin E2)
- CDC25A (cell division cycle 25A)
- CDC45 (cell division cycle 45)
- CDC6 (cell division cycle 6)
- CDK2 (cyclin dependent kinase 2)
- CENPU (centromere protein U)
- CHORDC1 (cysteine and histidine rich domain containing 1)
- COL1A2 (collagen type I alpha 2 chain)
- DEGS1 (delta 4-desaturase, sphingolipid 1)
- DHCR24 (24-dehydrocholesterol reductase)
- DHCR7 (7-dehydrocholesterol reductase)
- DONSON (DNA replication fork stabilization factor DONSON)
- DTL (denticleless E3 ubiquitin protein ligase adapter)
- EBP (EBP cholestenol delta-isomerase)
- ENDOD1 (endonuclease domain containing 1)
- ENO1 (enolase 1)
- EREG (epiregulin)
- EXO1 (exonuclease 1)
- FABP5 (fatty acid binding protein 5)
- FANCI (FA complementation group I)
- FEN1 (flap structure-specific endonuclease 1)
- FGF2 (fibroblast growth factor 2)
- FHL1 (four and a half LIM domains 1)
- FOLR1 (folate receptor alpha)
- GINS1 (GINS complex subunit 1)
- GINS2 (GINS complex subunit 2)
- GLIPR1 (GLI pathogenesis related 1)
- GLRX2 (glutaredoxin 2)
- GPM6B (glycoprotein M6B)
- GPR183 (G protein-coupled receptor 183)
- H2AX (H2A.X variant histone)
- HOPX (HOP homeobox)
- HSPA14 (heat shock protein family A (Hsp70) member 14)
- ICMT (isoprenylcysteine carboxyl methyltransferase)
- ID1 (inhibitor of DNA binding 1)
- ITM2A (integral membrane protein 2A)
- JPT1 (Jupiter microtubule associated homolog 1)
- LTF (lactotransferrin)
- MALT1 (MALT1 paracaspase)
- MARS1 (methionyl-tRNA synthetase 1)
- MCM10 (minichromosome maintenance 10 replication initiation factor)
- MCM5 (minichromosome maintenance complex component 5)
- MCM6 (minichromosome maintenance complex component 6)
- MCUB (mitochondrial calcium uniporter dominant negative subunit beta)
- MYBL2 (MYB proto-oncogene like 2)
- NCAPH (non-SMC condensin I complex subunit H)
- NLRP2 (NLR family pyrin domain containing 2)
- ODC1 (ornithine decarboxylase 1)
- ORC6 (origin recognition complex subunit 6)
- PARP2 (poly(ADP-ribose) polymerase 2)
- PCNA (proliferating cell nuclear antigen)
- PDE4B (phosphodiesterase 4B)
- PEA15 (proliferation and apoptosis adaptor protein 15)
- PGC (progastricsin)
- PHLDA2 (pleckstrin homology like domain family A member 2)
- PNP (purine nucleoside phosphorylase)
- PPIF (peptidylprolyl isomerase F)
- RAD51 (RAD51 recombinase)
- RANBP1 (RAN binding protein 1)
- RFC2 (replication factor C subunit 2)
- RRM1 (ribonucleotide reductase catalytic subunit M1)
- RRM2 (ribonucleotide reductase regulatory subunit M2)
- RTN1 (reticulon 1)
- SCG2 (secretogranin II)
- SEPTIN11 (septin 11)
- SH2B3 (SH2B adaptor protein 3)
- SKP2 (S-phase kinase associated protein 2)
- SLN (sarcolipin)
- SPTSSA (serine palmitoyltransferase small subunit A)
- SRM (spermidine synthase)
- TFRC (transferrin receptor)
- TIMELESS (timeless circadian regulator)
- TK1 (thymidine kinase 1)
- TMEM47 (transmembrane protein 47)
- TRIP13 (thyroid hormone receptor interactor 13)
- TUBA4A (tubulin alpha 4a)
- TUBB4B (tubulin beta 4B class IVb)
- TUBB6 (tubulin beta 6 class V)
- TUBG1 (tubulin gamma 1)
- TYMS (thymidylate synthetase)
- ZWINT (ZW10 interacting kinetochore protein)

Gene set: LJP006 MCF7 24H-OSI-027-10
